BRD-K74761218_-666_A375_6.0_h_10.0_um
Homo sapiens, Harmonizome dataset LINCS L1000 CMAP Signatures of Differentially Expressed Genes for Small Molecules

Set type: small molecule perturbation
Association: gene-small molecule associations by differential expression of gene following small molecule perturbation
Measurement: gene expression by L1000 assay

Increased expression (199):
VWA5A, MAST3, EFNB2, CTSA, DCTN3, EEIG1, PALLD, CALU, STAB1, ADRB2, JUN, LIMA1, GSN, VAT1, ABCA7, CCND3, FBLN5, FADS3, CMC2, SC5D, PTGDS, DNAJB1, AGTPBP1, FOXO4, IDS,
EPHB2, CYFIP2, ALAS1, RBP1, KCTD5, NFIL3, C14orf132, SLC9A6, STK17A, MT1X, RND1, GLRX, CDKN1A, HSPA1A, SERPINB9, P4HA2, RAD9A, EZR, PRSS3, ARL6IP5, DAB2, S100A11, BNIP3L, PTPRD, SST,
G0S2, DYRK3, DHRS2, RIMS3, ALDOB, OLFM4, PHKG2, CLU, ALOX5, PRKCD, ASAP3, STX7, FDFT1, TNFSF10, SEPTIN6, DAAM1, KCNK3, STX1A, IDI1, NPC1, CAMK2N1, SLC46A3, HECA, PRDM2, TSPAN13,
MVP, CRISPLD2, TIMP3, SYNDIG1, COMP, IFI6, 1060P11.3, CORO1A, TSPAN7, OPN3, MSMO1, CLPTM1, CYLD, CALM1, JPT1, TPST2, SEMA3A, VNN1, NOSIP, TUBA4A, ABCF3, FYB1, FOXF1, ALDOC, ACAA1,
AKTIP, WDR47, POLR2J, LRRN3, CAP1, ANKRD46, CDKN1C, ALDH2, PCK1, KIF5C, UCHL3, NME7, LTA4H, AAMDC, JMJD6, RABAC1, MGST3, PTPN1, NDRG1, GPD1L, PLA2G15, DNAJC6, MICAL1, IGFBP5, AGT,
LIPA, SPTAN1, WFS1, VCL, NAGK, PEX3, DSTN, MAN1A1, SLC12A2, IL32, ATG2A, PCMT1, FABP1, ISG15, TUFT1, GCA, CSRP1, WIPI1, APAF1, BNIP3, MAP1LC3B, TCL1A, C2CD2L, NPRL2, CLDND1,
HEBP1, RASSF2, ANKS1A, POR, PLA2G2A, LBH, EPHX1, JUNB, SH3GLB2, MPC1, GNG7, PEG10, SRPK2, RAB11FIP1, ABAT, OSTF1, NMT2, TKT, MCOLN1, RGS13, UCP2, PDPK1, MLEC, CYB5R1, COG5,
CLIC4, ALOX5AP, ST3GAL5, GM2A, PBXIP1, BCL3, SLC1A1, NHERF1, LRCH4, ARHGEF4, PRSS2, TYROBP, STX12, ATP1B1, PAPSS2, PLXNA3, DHCR7, ARMCX3, RHOB, DGKA, ACOT7, SCRG1, MSRB1, MGP

Decreased expression (139):
ADO AKAP8 ALCAM ALDH1A1 ALDH3A1 ALDH5A1 APOBEC3B APOL3 ATF1 ATF5 AURKA BCLAF1 BEX1 BMAL2 CBR3 CCND1 CD58 CHST2 CXCL3 CYFIP1 DCLK1 DCTD DDX28 DEAF1 DEK
DKK1 DPYD DRAM1 DUSP4 DUT ELOVL6 EMG1 EMP3 EXOSC4 FBN1 FEN1 FOSL1 FOXM1 GABPB1 GLUL GMPR GRWD1 GSAP GSDME GSTO1 GUCY1B1 H2BC8 HDGFL3 HEY1 HMGA2
HNMT HOXA10 HOXA5 HOXB2 HOXB7 HOXC6 IDO1 IFITM2 IFITM3 IRAK1 IRS2 JADE2 KEAP1 KHNYN KIF18B KLF9 KRT5 KYNU LAMC1 LCMT2 LRRC41 LY6E MAFB MAFF MAGEA3
MAGEA6 MAPK6 MCTP1 MDK MECOM MOK MSLN NETO2 NFKBIA NID1 NMI NREP NRIP1 NSMAF NUP50 OBSL1 OTUD4 PAN2 PARVB PAXIP1 PDE4A PHLDA1 PIR PLCB1 POLE2
PON2 PRC1 PTPN12 RAB11FIP2 RAB13 RCN1 RRM2 RTP4 SCGB2A1 SENP6 SINHCAF SLC16A1 SLC19A1 SLC25A15 SLC39A8 SNRPE SPARC SPR SPRY2 SRSF5 SUMO3 SUV39H1 SYNCRIP TCERG1 THBS1
TIMM13 TLCD3A TLR4 TNFAIP6 TSPAN8 TWIST1 TYMS UBE2E3 USP22 VCAN ZBED1 ZC3H4 ZMYND11 ZNF512B
